# CPC006 SNUC4 6H-ingenol 3, 20-dibenzoate-10.0

Organism: Homo sapiens
Source: Enrichr library LINCS L1000 Chem Pert
Set type: genes differentially expressed after treatment with a drug or compound
Resource: https://clue.io/

Up-regulated or higher (120):
NUP214 CPOX CEP85 CALU ESM1 C5 CREB1 MTCL1 CD40 PTMA IFI44L DLEC1 XRCC4 DNAI2 POU5F1P4 ARID5B ESR1 ARPC2 SH3BP5 RGS5 CREB3L1 DDX31 ARID1A ITGB3BP IGKC
MFSD1 TMEM106C CCDC25 SOX11 AKT3 ZNF783 RASGRF1 CARMIL1 RADX GNAT1 DIPK2B LAMA2 DERA CCDC106 COL1A1 RPS16 ATG9A PKP3 HSPG2 DUSP3 COPZ2 NOSIP ATP5F1D VAV3 LIG1
ABCA6 KLK8 RBCK1 EMSY ABCA5 PRNP CCR9 CDC14B LAMB4 URI1 CD24 NPAS2 ITGA2B NRCAM HTR5A DYRK1B ATP11A FN1 CCHCR1 EHMT1 ARHGEF3 ASB4 CFLAR FBXO24 ARID4B
ZNHIT2 MVB12B LHX1 CALM1 GMDS ENPP1 HNRNPAB CADM4 NOX4 AP1M2 CCL5 OAT IDH3A NRTN ALDH1A2 BAP1 KBTBD2 CMAS FAM50A MTERF3 ASIC2 ACTG1 CCND1 HCN2 ALOX5AP
AKR1B1 MYO1F TAF6 RAD51C CTTN CAPZA2 SYNRG CNOT8 IFT81 BBS10 RNMT BTD PRL EDEM3 AATF P2RY14 INTS3 CDC40 CILP NEDD4L

Down-regulated or lower (86):
- AAK1 (AP2 associated kinase 1)
- ABCC3 (ATP binding cassette subfamily C member 3)
- ADO (2-aminoethanethiol dioxygenase)
- ADRA1A (adrenoceptor alpha 1A)
- AGXT (alanine--glyoxylate aminotransferase)
- ALDH6A1 (aldehyde dehydrogenase 6 family member A1)
- ALDH9A1 (aldehyde dehydrogenase 9 family member A1)
- ALDOA (aldolase, fructose-bisphosphate A)
- AMOT (angiomotin)
- ANAPC5 (anaphase promoting complex subunit 5)
- ANXA2P3 (annexin A2 pseudogene 3)
- AP3S2 (adaptor related protein complex 3 subunit sigma 2)
- APEH (acylaminoacyl-peptide hydrolase)
- APOF (apolipoprotein F)
- ARL6IP4 (ARF like GTPase 6 interacting protein 4)
- ASAH1 (N-acylsphingosine amidohydrolase 1)
- ATXN7L1 (ataxin 7 like 1)
- B4GALT3 (beta-1,4-galactosyltransferase 3)
- BAIAP3 (BAI1 associated protein 3)
- BCAT1 (branched chain amino acid transaminase 1)
- BLK (BLK proto-oncogene, Src family tyrosine kinase)
- BLMH (bleomycin hydrolase)
- BLOC1S1 (biogenesis of lysosomal organelles complex 1 subunit 1)
- C14orf93 (chromosome 14 open reading frame 93)
- CADM3 (cell adhesion molecule 3)
- CALM3 (calmodulin 3)
- CAPZB (capping actin protein of muscle Z-line subunit beta)
- CCDC81 (coiled-coil domain containing 81)
- CCL18 (C-C motif chemokine ligand 18)
- CD4 (CD4 molecule)
- CDC5L (cell division cycle 5 like)
- CDK10 (cyclin dependent kinase 10)
- CDK7 (cyclin dependent kinase 7)
- CENPQ (centromere protein Q)
- CHERP (calcium homeostasis endoplasmic reticulum protein)
- CLCNKB (chloride voltage-gated channel Kb)
- CLEC1B (C-type lectin domain family 1 member B)
- COPB2 (coat protein complex I subunit beta 2)
- CRB1 (crumbs cell polarity complex component 1)
- CRTAP (cartilage associated protein)
- CRYZ (crystallin zeta)
- CYP2E1 (cytochrome P450 family 2 subfamily E member 1)
- DMPK (DM1 protein kinase)
- DNTTIP2 (deoxynucleotidyltransferase terminal interacting protein 2)
- DPYSL4 (dihydropyrimidinase like 4)
- DSP (desmoplakin)
- DTL (denticleless E3 ubiquitin protein ligase adapter)
- ECEL1 (endothelin converting enzyme like 1)
- EFCAB14 (EF-hand calcium binding domain 14)
- EIF4B (eukaryotic translation initiation factor 4B)
- ELAVL4 (ELAV like RNA binding protein 4)
- ELK1 (ETS transcription factor ELK1)
- ELK4 (ETS transcription factor ELK4)
- EPRS1 (glutamyl-prolyl-tRNA synthetase 1)
- FBN2 (fibrillin 2)
- FUT6 (fucosyltransferase 6)
- GPR65 (G protein-coupled receptor 65)
- GREB1 (growth regulating estrogen receptor binding 1)
- GRK5 (G protein-coupled receptor kinase 5)
- GUSBP11 (GUSB pseudogene 11)
- H2BC8 (H2B clustered histone 8)
- HNRNPL (heterogeneous nuclear ribonucleoprotein L)
- IDH2 (isocitrate dehydrogenase (NADP(+)) 2)
- IFT46 (intraflagellar transport 46)
- ISYNA1 (inositol-3-phosphate synthase 1)
- ITSN2 (intersectin 2)
- JADE2 (jade family PHD finger 2)
- KDSR (3-ketodihydrosphingosine reductase)
- LAMB4 (laminin subunit beta 4)
- LOC1720
- MYDGF (myeloid derived growth factor)
- OR1D2 (olfactory receptor family 1 subfamily D member 2)
- PIK3C2B (phosphatidylinositol-4-phosphate 3-kinase catalytic subunit type 2 beta)
- POLD4 (DNA polymerase delta 4, accessory subunit)
- POP4 (POP4 ribonuclease P/MRP subunit)
- PXN (paxillin)
- RNASEH2A (ribonuclease H2 subunit A)
- RPAP1 (RNA polymerase II associated protein 1)
- SLC26A1 (solute carrier family 26 member 1)
- SLC38A6 (solute carrier family 38 member 6)
- STX1A (syntaxin 1A)
- TBXA2R (thromboxane A2 receptor)
- TRD (T cell receptor delta locus)
- UTP25 (UTP25 small subunit processome component)
- XK (X-linked Kx blood group antigen, Kell and VPS13A binding protein)
- ZWILCH (zwilch kinetochore protein)
